Organism: Homo sapiens
Source: Enrichr library LINCS L1000 Chem Pert
Set type: genes differentially expressed after treatment with a drug or compound
Resource: https://clue.io/

Up-regulated or higher (69):
SRSF6, IGLJ3, MAPK13, JADE2, PHGDH, SLC35D1, FKBP11, EPN2, H2BC5, SERPINB2, ZNF318, TNFAIP2, IGKV3-20, CDC20, H2BC8, SPON2, CD44, H2BC7, DDIT4, IGHD, ANPEP, H1-2, IGHM, SOD2, CHI3L1,
RAMP1, CHI3L2, H2BC12, SLC26A2, TNFAIP3, PDZK1IP1, ITM2C, CENPE, AURKA, HOPX, ICAM1, AKAP12, FBXL12, C1S, TRA2A, SLC1A3, TMEM176B, NFKBIA, PSAT1, ISG15, IGFBP5, IGLV2-23, IFITM1, PRUNE2, SLC4A4,
MAFF, H2BC12L, GABBR2, SLC2A6, IGKC, H2BC6, GDF15, TUBB2A, FTH1, EIF2S3, FBLN1, JUNB, CEMIP, TXN, ASNS, CASP2, CEMIP2, MT1E, IER5

Down-regulated or lower (21):
MGP, NUAK1, CADM1, SEMA3C, VIM, NREP, PDGFD, ARHGEF3, PRKAR1A, MTUS1, LAPTM4B, ELK3, GNAI1, TGFBR2, UCP2, IGSF3, CD24, MXI1, GSTM3, SIX1, HLA-DQA1

Gene set: LJP005 SKBR3 24H-PF-477736-0.12
